# BE-49-XN43_10uM

Organism: Homo sapiens
Source: Harmonizome dataset NIBR DRUG-seq U2OS MoA Box Gene Expression Profiles
Set type: drug perturbation
Association: gene-drug perturbation associations by differential expression of gene following drug perturbation
Measurement: gene expression by RNA-seq

Dose=10uM (Novartis)

Increased expression (64):
EIF4EBP1, FAU, RPL28, RPS27, TRIB3, TIMP1, HMGA1, RPL38, RPL37A, YIF1A, GSTP1, ATF4, RPS18, SSR4, PYCR1, UBC, UPP1, CLVS1, RPLP2, FTL, RPL19, MT2A, RPS5, RPS15, NME1,
RPL18A, BLVRB, PFDN2, SLC3A2, SPRR2D, YWHAB, MRPL13, RPL37, RPS24, TMEM205, RPL31, COX6A1, SPINK1, GADD45GIP1, ROMO1, SRMS, CD300LB, MFSD2B, MT1E, RNF181, DDIT4, SLC1A5, IFRD2, LARP6, RPL41,
MYL12B, MTLN, SMPD3, TOMM5, EIF3G, ERGIC3, NHP2, NDUFB9, CHAC1, RPL35A, PHB2, CIAO2B, RPSA, RPLP1

Decreased expression (10):
TMSB4X, RBPJ, MAGED1, CLIC3, MYL6, CXCL14, RPL11, AHNAK2, JPT1, WNT11
